# Mld Project Rnaseq GSE144258 1

Organism: Homo sapiens
Source: Enrichr library RNAseq Automatic GEO Signatures Human
Set type: genes differentially expressed between conditions of a GEO RNA-seq study

Up-regulated or higher (250):
ABHD17C, ACOX2, ACSL5, ADORA1, ADORA2B, AK2, ALDH3A2, ANO1, ANP32A, APEX1, ARNT2, ATP1B1, ATP5PB, BANF1, BASP1, BCAR3, BCCIP, BUB3, CACNG6, CALB2, CAPN8, CD320, CD44, CD58, CDC42EP4,
CDK4, CEACAM3, CEMIP, CEP20, CIB1, CLMP, CLNS1A, CMTR2, COL13A1, COPS2, COX6B1, COX8A, CPSF2, CTAGE6, DAP3, DCUN1D5, DDX10, DDX21, DDX24, DDX50, DDX54, DLST, DNAH2, DNAJC8, DOCK9,
DPH5, DRAP1, DUSP5, DUSP6, ECSIT, EEF2, EIF2B2, EIF3A, EIF3C, EIF3I, EIF3K, EIF3M, EIF4A1, EIF4B, EPHA2, ERRFI1, ESD, ETHE1, ETV4, ETV5, FAM107B, FBL, FBXO22, FGF19, FKBP4,
FOSL1, GEMIN4, GJB3, GLUD1, GSTO1, GTF3A, GTPBP4, HAS3, HEATR1, HMBS, HMGA2, HMGB1, HNRNPA1, HNRNPC, HSP90AA1, IL13RA2, IL1R2, INTS13, IPO5, ITGA3, IVNS1ABP, KARS1, KCNMA1, KNSTRN, LAD1,
LBR, LDHB, LGALS8, LGALS9B, LOXL1, LRRC75A, LSM4, LYRM1, MBP, ME2, METAP2, METTL9, MLST8, MOCOS, MPRIP, MRPL12, MRPL24, MRPL37, MRPL4, MRPL45, MRPL51, MRPS34, MRPS35, NACA, NAP1L1,
NAT10, NDC1, NDUFS3, NDUFV1, NGRN, NME1, NME2, NOB1, NOC2L, NOG, NOLC1, NOP53, NOX5, NPC2, NSMCE1, NUP107, NUP160, NUP93, PA2G4, PADI3, PALD1, PCBD1, PCID2, PDCD5, PDE2A,
PEX19, PFDN5, PFKM, PHB1, PHB2, PHLDA1, PIH1D1, PKN1, PLEK2, POLDIP2, PPP1CC, PPP2R5C, PPP5C, PRMT3, RALGPS2, RAP1GAP2, RP11-345J4.5, RP4-742C19.12, RPF1, RPL11, RPL13, RPL13A, RPL17, RPL18, RPL18A,
RPL19, RPL21, RPL23, RPL23A, RPL26, RPL27, RPL27A, RPL36, RPL38, RPL4, RPL41, RPL5, RPL6, RPLP0, RPS11, RPS13, RPS15A, RPS16, RPS17, RPS2, RPS24, RPS25, RPS27, RPS28, RPS3,
RPS5, RPS8, RPUSD4, RRN3, RSL1D1, RSL24D1, RUVBL2, S100A14, S100A5, S100A9, SARS1, SCEL, SDHB, SEMA4B, SERBP1, SHMT2, SLC22A20P, SLC35F2, SLC37A2, SLC45A3, SLIRP, SNRPD2, SNRPE, SPRY4, SSRP1,
SUMO2, TBC1D4, TERT, TFF2, THOP1, TIMM44, TMEM205, TOMM20, TRAP1, TSC22D1, TSR1, TUBGCP4, TUFM, UBA2, UBE2S, UCK2, UQCRC2, UQCRH, UTP18, UTP4, WDR3, WDR74, YARS1, YBX1, ZPR1

Down-regulated or lower (250):
TNFRSF14, TM9SF3, MYOZ1, AP006285.1, SNX19, TRPC4, ZFHX2, DENND2C, SNAI3, TACSTD2, CTD-2623N2.3, DAPK2, ASAP3, MTHFR, CRIP2, SREBF1, NUCB1, TM9SF2, BBOX1, NOMO2, PCNX3, RNF112, IGDCC4, GDPD5, KLF2,
SLC35E1, C3, VAV3, SLC29A3, RP11-495P10.10, PPM1H, DIO3, TRIM22, ELOVL3, PDZK1IP1, NPR1, GALNT4, ITGAM, KCNC3, CDH3, SLAMF7, NFIX, MUC1, WI2-1896O14.1, S1PR1, FLG, PRRC2C, ERBB2, UPK1A, MTMR9LP,
GBF1, MLXIP, TMEM94, SERPINB5, TBC1D10C, USP2, IL4I1, PPT1, NPY4R2, SPAG9, SUSD4, ABC7-42404400C24.1, IGDCC3, VCAM1, STAT5A, PIGCP1, COXFA4L3, TCHHL1, CNOT12, H6PD, CDR2L, UBL3, GLP2R, S100A8, IVL,
PLEKHD1, FSCN2, GOLGA3, PLEKHS1, CARD16, SEC22B, TAC3, GCNT3, CTD-2207O23.12, MAP3K9, SLC7A7, WNT4, TLE2, CELSR2, MYH14, C1S, ABCA7, SAMD11, ANKRD34A, MGAT4EP, PLA2G10, LRP10, GOLM2, OTUD7B, BCL9L,
SLC41A1, HECTD4, INCA1, SAA2-SAA4, GLG1, EPSTI1, PDXDC1, IFITM2, KRT17, SYTL2, TMT1A, CYP2G1P, KLK5, KAZN, CTSD, SLC6A2, SNRPGP15, OS9, PCSK7, FBXW10B, KRAS, VWA5A, LMOD1, SRPRA, GGT6,
PLCH2, KRT8, ATP2A3, SERPINA5, TMEM52B, CYP4B1, GFI1, HSPB8, KDELR1, WIPI1, SCAMP2, SGPL1, FAM168A, TBC1D3I, HEATR5A, BET1L, KL, GPRIN2, TNFSF4, ATXN2L, IL32, EFCAB14, IFI6, C1R, GNS,
MMP7, COL16A1, PSG5, NCSTN, PTGS2, SYVN1, NFE2L1, BCO1, CILP, PKP1, LGALS9, TSKU, PDIA3, PLCE1, SAA1, ANXA8L1, MYL11, KLHL6, TET1, RP11-1166P10.1, FBXO34, ADAMTS14, HRNR, SPEN, RNF213,
YLPM1, TOR1AIP2, CDC42EP5, TNFRSF1A, TINCR, PTPRF, MAT1A, RIT1, CFH, ZG16, SYT1, LAMP1, SERPINA3, CFD, GBP4, SLC26A11, CLEC7A, PIK3C2B, TMEM263, ANXA8, NOTCH2, SLC39A2, PSAP, IFI44, DTX4,
SLC44A2, PDZK1, SLC25A35, RASGRF1, ITFG1, SECTM1, DNAH10OS, NTN4, IQCN, SLC9D1, NAV1, SPRR1A, ADCY6, TPCN1, FAT3, GRN, PRSS23, HIPK1, PLAAT4, GLYATL2, SORT1, BTG2, ANKRD35, WNK1, MINK1,
TAPBPL, CASP1, TMEM86A, MYRFL, STRA6, RP11-347C12.3, SAA2, ELAPOR1, MAP2K6, TEX14, SLC52A1, SPRR3, ANXA11, ARID5B, DYNC1LI2, NTS, SLC39A11, FAM20B, CD81, HERC1, AP006285.2, KCNJ5-AS1, AGT, PDE4DIP, CNTNAP1

Study: GSE144258
